Organism: Homo sapiens
Source: Enrichr library Disease Perturbations from GEO
Set type: genes differentially expressed in disease samples or models against controls
Resource: http://www.ncbi.nlm.nih.gov/geo/

Up-regulated or higher (344):
COX7B, ACADVL, UQCR11, ATP5MG, ASRGL1, MX2, FAM107B, MYL12A, CXCL11, NME1-NME2, PROM1, PIERCE1, GNG5, GPX1, UBA52, HSPA8, CYP2A7, HEY1, CYP2A6, MRPS24, NPIPB5, IRF7, COX6B1, CYP2J2, PI3,
NOP10, NAA38, TMBIM4, EPSTI1, GLO1, UBB, NDUFB9, HLA-E, HLA-A, RPL24, SDC4, DDX5, RPL32, LYN, RPL22, TMEM14B, BASP1, SULT1A1, FIS1, PSENEN, SNX3, DAD1, IFI44L, NEDD8, OASL,
CCN2, TNFAIP2, ABHD17A, HLA-J, RPSA, GZMB, PFN2, MRPL14, RPL29, H3P6, SKP1, MT1E, ALDH2, RPL19, HLA-DRA, PRDX1, RPL36A, SULT1A4, RPL34, MB, PRKAR2B, UQCRFS1, ATP5MJ, LGALS3, PABPC1,
MT2A, NDUFV2, SLC25A6, CXCL10, NDUFS5, SF3B5, GSTM1, DHX32, PRSS23, ARHGDIB, LOC100506777, NPTN, NOS2, HSP90AA1, RPS7, PLSCR1, ATP6V1F, LAMP3, BZW1, HLA-F, HLA-DPA1, MSRB1, COX6A1, NMI, SNRPF,
HLA-DQB1, NT5C3A, CSTA, COX8A, CCNG1, SRP14, RAB5IF, TSPAN3, HLA-G, CMPK2, RPL35, OAZ1, TMEM59, GLRX, PFN1, XAF1, HIF1A, MX1, TUBA4B, IRF1, LCN2, RTP4, COX7A2, FAU, RPL30,
SAMD9L, OAS2, IFITM3, SCO2, RPS27A, HSBP1, NME7, CXCL17, IFIT1, FTH1, HOMER2, CST3, PKM, HEBP2, NDUFAB1, PALLD, GABRP, IL19, CXCL9, PPA1, ADI1, PARM1, PSMB1, PTP4A2, ITM2B,
CFAP126, ZMYND10, CYP2F1, NPC2, DNAJA1, UGCG, TMBIM6, CNBP, SLC46A3, UBL3, TMEM258, NCKAP1, RNASEK, NARS1, CIMIP1, LAP3, GABARAPL2, CIB1, PIGR, ECRG4, IFITM1, IFIT3, COX4I1, LRRC23, LTF,
IL1RN, GRN, ALCAM, S100A11, LY6E, EIF5A, PMAIP1, CYP2B6, KLF5, SPPL2A, LOC100506582, IFITM2, ADGRG7, TFF3, NAMPT, TOMM7, RPL18, PABPC3, RPL11, TRIM22, UBD, HLA-DRB1, PSMB8, CHP2, CRIP1,
RNPEP, ZC3H12A, RIBC2, CD274, PSMB9, PARK7, IFNGR2, GNE, SERPINB3, EIF5, EEF2, COXFA4, DUSP5, FUT2, IFI27, ATP10B, CCDC170, RPS4Y1, MUC1, AGR3, DYNLL1, ATOSA, SULT1A2, SAT1, SCGB1A1,
TUBA1B, CLTA, ZFP36, ALDH1A1, ARPC3, SRP9, LY6D, VAMP8, UBE2L6, RPS25, RPS19, ATP5F1B, ALDOA, SLC44A4, PLAAT4, SGK1, SEM1, AP2B1, CYP4F12, GSTM2, ARL6IP5, TUBA1A, IMPA1, ISG15, SLC38A2,
KRT4, EPB41L4A-AS1, TCN1, RAI14, RPL27, IFI6, UCP2, RPLP0P6, GBP3, CEBPD, CCL20, RPS13, LOC100133583, RPL26, MIF, CDH3, ECHS1, BPIFA1, RPS29, ASS1, CMPK1, SERPINA3, RPS18, ATF4, RSPH1,
RSAD2, PSMA6, RPS21, TXN, PTN, IDH2, ID2, TMC5, ATP6V1G1, RPS15A, TNFSF10, STAT1, TAGLN2, HLA-DRB5, CSDE1, TXNRD1, IFI16, PLAC8, DYNLT1, MT1X, S100A4, LOC728825, RPS20, NDUFA3, CD74,
ZFAS1, SPCS1, IFI44, MYD88, CFAP276, IFIT2, S100A8, CLDN1, CYP1A1, MMP1, IL1B, UAP1, TAP1, PSMA1, BTG3, PRDX6, ADAR, LIMA1, ZNFX1, C3, EPAS1, MT1HL1, ID1, CD99, LOC220729,
STARD7, DYNLT2B, TFPI2, PRDX5, COX7C, KIF9, RPL36AL, PAM, GBP1, NCOA4, PKD1P1, GSTK1, VMO1, NFKBIA, FCGBP, COX6C, LRBA, MMP12, NCOA7

Down-regulated or lower (256):
ABLIM1, ACTG1, ADH1C, ADM, AGL, AGR2, ALDH3A1, ALDH3A2, ALDH9A1, ANKRD36B, ANXA2P2, ANXA5, ANXA8, APOD, APOL1, AQP3, AQP5, ARF4, ATP1B3, BACE2, BCAT1, BHLHE40, BLCAP, BOLA2, BPIFB1,
BZW2, C19orf33, C6orf62, CAPS, CCDC17, CD177, CD200R1, CD24, CD9, CDC42EP5, CDK2AP1, CEBPB, CES1, CFAP95, CHST9, CLCA2, CLCA4, CLSTN1, CLU, COXFA4L3, CRYM, CS, CSRP2, CSTB, CTNNA1,
CTNNB1, CTSH, CXCL1, CXCL5, CXCL6, CXCL8, CXXC5, CYFIP1, CYP4B1, DAW1, DCAF6, DDB1, DDIT4, DDX17, DEFB4A, DHRS3, DNAH5, DNAJB1, DUOXA2, EDN2, EEF1B2, EIF3CL, EPCAM, EPHX1, EPPIN,
ERAP2, FABP5, FAM114A1, FDFT1, FGFR3, FTL, FXYD3, GALNT12, GCLM, GLTP, GNAI1, GSTA4, GSTP1, H1-0, H3-3B, HBA1, HBB, HERPUD1, HES1, HILPDA, HLA-DMB, HLA-DQA1, HLA-DRB4, HMGB1, HMGN3,
HNRNPA1, HNRNPL, HNRNPUL2-BSCL2, HSPA1A, HSPA1B, HSPB1, HSPE1, HSPH1, IER3, IGFBP3, IL20RB, INSIG1, IRX3, JTB, KCNE3, KDELR2, KLK11, KRT10, KRT13, KRT14, KRT15, KRT17, KRT18, KRT23, KRT5,
KRT6A, KRT6B, KRT6C, LDHA, LGI1, LOC100507328, LOC100510495, LXN, LYPD3, LYZ, MAGED1, MAL2, MFSD1, MIR1244-3, MKNK2, MSLN, MSMB, MSMO1, MT-ND2, MT-ND3, MT-ND4, MUC16, MUC5AC, MXRA5, MXRA7,
NBPF15, NDRG1, NDUFA1, NELL2, NET1, NORAD, NOTCH2NLA, NTS, OAT, PERP, PLAT, PLIN3, PLK2, PLPP2, PLTP, PPL, PRR15, PSCA, PTMA, PTMAP5, PTTG1IP, RARRES1, RASEF, RIPK4, RNASE1,
RPL12, RPL13AP6, RPL23A, RPL28, RPL3, RPL37A, RPL39, RPL8, RPS14P3, RPS16, RPS23, RPS26, RPS3, RPS3A, RPS4X, RPS5, RPS8, RPS9, RTN4, S100A10, S100A2, S100A7, SACK1D, SCGB3A1, SEC16A,
SEC31A, SECTM1, SELENBP1, SERPINB11, SERPINB2, SFN, SH3YL1, SHISA5, SHLD2, SLC22A16, SLC25A5, SLC26A2, SLC26A4, SLC2A10, SLC35A1, SNHG1, SPINK5, SPRR1A, SPRR1B, SPRR2B, SPRR3, SRSF3, SSR1, SSR2, STATH,
STEAP1, SYNGR2, SYTL1, SYTL2, TARP, TM4SF1, TMA7, TMEM123, TMEM190, TMEM45A, TMPRSS4, TOB1, TPPP3, TPT1, TRAPPC8, TSPAN1, TSPAN13, TSPAN8, TSPO, TUBA1C, TUBB3, TXNIP, UPK1B, UQCRH, WARS1,
WFDC21P, XIST, YWHAG, YWHAQ, ZDHHC7, ZG16B

Set: Rhinovirus infection C0276447 human GSE11348 sample 324
Study: GSE11348
